BRD-K89209981_(4-(hydroxydiphenylmethyl)-1H-1,2,3-triazol-1-yl)(4-(hydroxydiphenylmethyl)piperidin-1-yl)methanone_A375_24.0_h_10.0_um
Homo sapiens, Harmonizome dataset LINCS L1000 CMAP Signatures of Differentially Expressed Genes for Small Molecules

Set type: small molecule perturbation
Association: gene-small molecule associations by differential expression of gene following small molecule perturbation
Measurement: gene expression by L1000 assay

Increased expression (118):
- C14orf132 (chromosome 14 open reading frame 132)
- MT1X (metallothionein 1X)
- SERPINA3 (serpin family A member 3)
- PBX3 (PBX homeobox 3)
- TF (transferrin)
- WNT5B (Wnt family member 5B)
- PEG3 (paternally expressed 3)
- MXI1 (MAX interactor 1, dimerization protein)
- TXNIP (thioredoxin interacting protein)
- FGG (fibrinogen gamma chain)
- S100P (S100 calcium binding protein P)
- SAT1 (spermidine/spermine N1-acetyltransferase 1)
- IRF6 (interferon regulatory factor 6)
- CDKN2A (cyclin dependent kinase inhibitor 2A)
- ERBB4 (erb-b2 receptor tyrosine kinase 4)
- FGFR2 (fibroblast growth factor receptor 2)
- VEGFA (vascular endothelial growth factor A)
- ENTPD1 (ectonucleoside triphosphate diphosphohydrolase 1)
- RCBTB2 (RCC1 and BTB domain containing protein 2)
- ALB (albumin)
- SLC24A3 (solute carrier family 24 member 3)
- CNOT4 (CCR4-NOT transcription complex subunit 4)
- CD93 (CD93 molecule)
- PDGFA (platelet derived growth factor subunit A)
- FOXO1 (forkhead box O1)
- PLPP3 (phospholipid phosphatase 3)
- ELMO3 (engulfment and cell motility 3)
- KCTD14 (potassium channel tetramerization domain containing 14)
- MMP9 (matrix metallopeptidase 9)
- DEPP1 (DEPP autophagy regulator 1)
- IGFBP5 (insulin like growth factor binding protein 5)
- ITM2A (integral membrane protein 2A)
- F11R (F11 receptor)
- CRABP2 (cellular retinoic acid binding protein 2)
- NQO1 (NAD(P)H quinone dehydrogenase 1)
- NUPR1 (nuclear protein 1, transcriptional regulator)
- FMOD (fibromodulin)
- AMPH (amphiphysin)
- ADM (adrenomedullin)
- A2M (alpha-2-macroglobulin)
- HK2 (hexokinase 2)
- SOX9 (SRY-box transcription factor 9)
- IPO13 (importin 13)
- SFRP4 (secreted frizzled related protein 4)
- NPIPB3 (nuclear pore complex interacting protein family member B3)
- ARG2 (arginase 2)
- RGCC (regulator of cell cycle)
- MUC5B (mucin 5B, oligomeric mucus/gel-forming)
- ZHX2 (zinc fingers and homeoboxes 2)
- IGFBP2 (insulin like growth factor binding protein 2)
- CD200 (CD200 molecule)
- ANGPT2 (angiopoietin 2)
- NT5E (5'-nucleotidase ecto)
- VWF (von Willebrand factor)
- NRN1 (neuritin 1)
- EPAS1 (endothelial PAS domain protein 1)
- TXNL4B (thioredoxin like 4B)
- LMO3 (LIM domain only 3)
- FCGBP (Fc gamma binding protein)
- CDH1 (cadherin 1)
- CD52 (CD52 molecule)
- CPE (carboxypeptidase E)
- 1060P11.3
- TRIB1 (tribbles pseudokinase 1)
- RNF128 (ring finger protein 128)
- CA12 (carbonic anhydrase 12)
- ZNF91 (zinc finger protein 91)
- RUBCNL (rubicon like autophagy enhancer)
- CTSZ (cathepsin Z)
- G0S2 (G0/G1 switch 2)
- DCHS1 (dachsous cadherin-related 1)
- SMAD1 (SMAD family member 1)
- WSB1 (WD repeat and SOCS box containing 1)
- RFTN1 (raftlin, lipid raft linker 1)
- HMOX1 (heme oxygenase 1)
- PGGHG (protein-glucosylgalactosylhydroxylysine glucosidase)
- CCL20 (C-C motif chemokine ligand 20)
- TRIM2 (tripartite motif containing 2)
- SLC16A1 (solute carrier family 16 member 1)
- LPAR6 (lysophosphatidic acid receptor 6)
- MKNK1 (MAPK interacting serine/threonine kinase 1)
- FN1 (fibronectin 1)
- GAGE3
- CA2 (carbonic anhydrase 2)
- CERS6 (ceramide synthase 6)
- TPP1 (tripeptidyl peptidase 1)
- DDIT3 (DNA damage inducible transcript 3)
- CCND2 (cyclin D2)
- IFNAR1 (interferon alpha and beta receptor subunit 1)
- PCK2 (phosphoenolpyruvate carboxykinase 2, mitochondrial)
- NCAM1 (neural cell adhesion molecule 1)
- TSPAN7 (tetraspanin 7)
- GSDMB (gasdermin B)
- RAB25 (RAB25, member RAS oncogene family)
- COLEC12 (collectin subfamily member 12)
- GABBR2 (gamma-aminobutyric acid type B receptor subunit 2)
- CLEC5A (C-type lectin domain containing 5A)
- TPST2 (tyrosylprotein sulfotransferase 2)
- EXT1 (exostosin glycosyltransferase 1)
- BTG1 (BTG anti-proliferation factor 1)
- CPQ (carboxypeptidase Q)
- SERPINA1 (serpin family A member 1)
- THY1 (Thy-1 cell surface antigen)
- DENND1B (DENN domain containing 1B)
- S100A8 (S100 calcium binding protein A8)
- PYCR1 (pyrroline-5-carboxylate reductase 1)
- MAOA (monoamine oxidase A)
- MT1G (metallothionein 1G)
- JAG1 (jagged canonical Notch ligand 1)
- LAPTM5 (lysosomal protein transmembrane 5)
- CDC50B (cell division cycle 50 P4-ATPase accessory subunit B)
- MME (membrane metalloendopeptidase)
- GAS6 (growth arrest specific 6)
- MTSS1 (MTSS I-BAR domain containing 1)
- HLA-DQA1 (major histocompatibility complex, class II, DQ alpha 1)
- ORM1 (orosomucoid 1)
- MMP12 (matrix metallopeptidase 12)
- ZNF586 (zinc finger protein 586)

Decreased expression (88):
ACAA1, ACE2, ADD3, ADI1, AKAP7, ALCAM, AMACR, AQP3, ASB9, BASP1, BEX3, BLMH, BST2, CBX3, CCNB2, CDH2, CDKN1B, CENPA, CENPU, CLIC4, CPVL, DCK, DDB2, DKK1, DLC1,
DLGAP5, ECI2, EDNRB, EFEMP1, EMP3, ETV1, F2R, FAM30A, FOLR1, FSTL1, FXYD2, GGH, GGT1, GLS, GRWD1, HEBP1, HLTF, IGFBP7, IL13RA2, IL18, IQGAP2, KANK2, KIF14, KRT7, LACTB2,
LAMA5, LAMB1, LAMC1, LAPTM4B, LGALS3BP, MAMLD1, MAP7, MARCKS, MBOAT7, NAT1, NPY, PAICS, PBK, PDZK1, PON2, PPIF, PPP2R3C, PTPN12, QDPR, RHOBTB3, RNF167, RPA3, RPS6KA1, S100A10, SACS,
SERPINE2, SLC1A1, SLC25A46, SLC26A2, SNX10, STX1A, TFAP2B, TNFSF10, TOP2A, TSPAN13, UGT2B28, WWTR1, XPNPEP1
